VE-822
Homo sapiens, Enrichr library LINCS L1000 Chem Pert Consensus Sigs

Set type: genes differentially expressed after treatment with a drug or compound
Resource: https://maayanlab.cloud/sigcom-lincs/#/Download

Up-regulated or higher (244):
TPM3, COX17, ADORA2B, IFI6, KDM3A, GJA1, GRB14, TACC3, MOXD1, DYNLL1, DUSP22, PDE4D, MAL, TMEM158, MT1HL1, TNC, HAMP, TIMP1, MAGEA1, PMP22, SPRY2, IGFBP2, TNIK, IFI44L, IL1RN,
MKI67, ADD3, SLC1A1, PPM1H, CRABP2, RRAGD, MAGEA12, ALCAM, P3H2, CTNND1, EMP1, CPE, NDP, CHP1, COL1A2, SLC27A3, CALCA, OIP5, MAGEA3, SPRR3, THBS4, AQP3, ANXA10, PLN, TPD52L1,
SERPINE2, ACD, NFATC4, GALNT7, GEM, SPRR2B, CHRDL1, APBB2, PSMD8, KMO, IGF1, PDLIM3, MALT1, SLC25A46, CCNB2, ARPP19, C2CD5, MYOT, JADE2, SLC2A3, WBP1L, SGCE, PRPS2, IFIT3, PAEP,
LPL, FABP7, KLHL41, SLC7A11, SMAD1, PRPF4, PLEKHM1, RANBP1, BEX1, ATP2A3, HOXB6, IL6ST, GATM, LTBP1, MAGEA6, TOX, SMPDL3A, PHKA1, IGLL1, LHFPL6, EHD4, C1QA, IGFBP5, TNNC2, COL6A3,
NRP1, UBE2S, FST, APOBEC3B, MYBPC1, IL1R2, WDFY3, PITX1, RBM34, DYRK3, DENND2D, GPR37, AKR7A2, MYBPC2, PGGHG, SNAP29, KCTD5, CHRNA9, SLC7A5, CAPN6, PEG10, PRSS12, HEY1, PTX3, MB,
CST3, EEF1D, CD163, PBX1, COL3A1, CSTA, ITPKB, DYNLT3, IFIT1, PDZRN3, HYOU1, VCAM1, NEBL, NR3C1, ANO10, PRKCQ, FN1, SLC34A2, SPINK2, SCEL, RAP1GDS1, C1QB, CRKL, PPARG, KHDRBS3,
IPO13, FBN2, EXPH5, TRIM14, DBI, FSTL1, CCL2, NUSAP1, TBL1X, FTH1, LMO2, NUCB2, SLC35A3, MMP9, THBD, SORL1, TMEM87A, ENO3, PLK1, HTRA1, RHCG, HOXB2, KLF5, THEMIS2, HEATR1,
NAXD, GPRC5A, ARSJ, RND3, YTHDF1, DPYSL3, MYL2, SNAPC1, TTN, DUSP6, PRDX6, CRNN, NOSIP, SRD5A1, TNNC1, TPD52L2, QDPR, CILP, CRK, GRB10, MAFB, G0S2, DSC2, SCG5, SRP14,
SLC75A1, KRT13, MREG, PAPSS2, CADM1, CENPE, MPO, COBL, ETNK1, CLEC11A, KLK12, ANK2, TGM3, PTPN13, MRPL40, PITX2, SERF2, IGFBP4, RGS13, LY96, MLLT11, NUDT9, TKTL1, SPINT1, ELF3,
TFRC, THBS2, INHBB, ACTG2, MYL1, HERC6, KIAA0753, LPAR1, PFKFB3, CCNE2, HERC5, CD74, SELL, EPHA3, ASPN, ISG20, MRPS2, SRPX, STIMATE

Down-regulated or lower (246):
AADAC, ABAT, ABCG1, ABHD4, ACAA1, ACLY, ACOT7, ACSL1, ACSM3, ADAMTS1, ADAMTS5, ADGRG1, AEBP1, AKAP8, AKR1A1, AKR1B1, AKR1C1, AKR1C2, AKR1C3, ALB, ALDH7A1, ALOX15B, AMDHD2, ANP32E, ANPEP,
ANXA1, ANXA4, ARG2, ASS1, ATP7B, AZGP1, BAG3, BASP1, BMP4, BMP7, BTG2, C2CD2, CAMK2N1, CASP10, CCN2, CCNB1IP1, CCNF, CDC42EP3, CDH17, CDKN1B, CFB, CHD7, CHMP6, CHN2, CIAPIN1,
CIDEC, CLTB, COL4A1, CREG1, CSGALNACT1, CSRP1, CXCL10, CXCL8, CXCL9, CYP3A4, CYP4B1, CYP4F3, DAXX, DDHD2, DEFB1, DHRS7, DLD, DUSP2, DYNC1LI2, EFNB3, ELP1, EPCAM, EPS8L2, ERAP2, ERBB2,
EXTL2, FA2H, FABP1, FADS3, FAM3C, FAXDC2, FCGR2A, FCGR3B, FDPS, FGF9, FIS1, FLRT3, FNBP1L, FNTA, FPGS, GADD45A, GBP1, GDPD5, GNAL, GPER1, GRAMD2B, GRIA2, GYG2, GZMB, HERPUD1,
HLA-DOB, HOXA5, HSD17B11, HSPA12A, HSPA6, IFI16, IL17RB, IRF8, ITGA10, ITGB1BP1, JCHAIN, KANK1, KCNAB1, KCNJ16, KDELR3, KLK2, KLK5, KLK6, KLRK1, KRT18, KRT23, KRT7, KRT8, KRT81, LAMA3,
LAMP5, LAPTM4B, LEPROT, LHPP, LMO4, LPIN1, LRRN3, LXN, LYPLA1, MAF, MARCKS, MELK, MFNG, MGP, MICAL2, MICALL1, MMD, MMP1, MMP10, MMP3, MPPED2, MRPL15, MRPS16, MSL1, MSMB,
MT1M, MTERF3, MUC16, MXRA7, MYO10, NAV3, NCAM1, NELL2, NKX3-1, NPTX1, NT5DC2, OPHN1, P4HTM, PALMD, PARP2, PCCB, PCK1, PCMT1, PCNA, PCSK5, PDCD4, PDE8B, PDS5A, PDZD2, PDZK1,
PDZK1IP1, PEX11A, PFKL, PGF, PIGB, PIR, PLA2G2A, PLAT, PLAU, PLIN1, PLPPR1, PLS3, PLXNC1, PPOX, PRKCZ, PRKDC, PROM1, PRR15L, PSMC2, PSMD3, PTPRN2, RARRES1, RCBTB1, RETSAT, RFC5,
RFX5, RNF43, RNH1, RPS4Y1, RTN1, S100A8, S100A9, SAT1, SCD5, SCPEP1, SFRP1, SLC25A14, SLC25A37, SLC26A2, SLC39A14, SNAI2, SNAP25, SNX10, SOX17, SRGN, STMN2, STX4, TATDN2, TBX3, TCEAL9,
TFF1, TFPI2, TIAM1, TLK2, TMEM100, TMPRSS3, TNFRSF21, TRIB2, TSC22D1, TSPAN6, TSPAN7, TXNDC9, VAT1, VAV3, VDAC1, VPS16, WIF1, WT1, XPO7, ZFP36L1, ZNF410
